# LJP006 SKBR3 24H-AT-7519-3.33

Organism: Homo sapiens
Source: Enrichr library LINCS L1000 Chem Pert
Set type: genes differentially expressed after treatment with a drug or compound
Resource: https://clue.io/

Up-regulated or higher (130):
ABCA1 ADA ADD3 AK4 ALDH5A1 APPBP2 ASMTL ATF3 ATP2C1 BAG2 BID CALCOCO2 CAP2 CAV1 CCL4 CCL5 CCN2 CD3D CELF2 CEP70 CFB CFLAR CHAC1 CKAP4 CKB
COL1A2 COL4A5 COL5A2 CRELD2 CST7 CTTN CYBA CYBRD1 DLX2 DSP DUSP1 DUSP22 DUSP6 EGR1 ENPP4 ERBB4 FAM8A1 FBN1 FHL1 FOS FOSB FOXC1 G0S2 GADD45B GNAI1
GPM6B GPX3 HACD1 HCLS1 HOMER3 HSD17B4 HSDL2 IDO1 IER3 IFITM1 IFITM2 IFRD2 IGFBP2 IGFBP7 IL2RG ISG15 ITGA4 ITGAV ITM2A JUN LAMP3 LAPTM4B LGALS1 LGMN LRRC17
LTBP1 MAOA MARCHF6 MDK METRN MFAP2 MFAP5 MMP9 MSN MXI1 MXRA5 MXRA7 MYL9 NME4 NQO2 NR4A2 ORM1 PRKAR2B PRPF4 PTER PTGS1 RBP4 RHOQ ROBO1 S100P
SERPINF1 SH3BGRL SLC39A8 SMARCA1 SORD SPARCL1 SRPRA STC1 STK26 SULF1 TF TFPI2 TGFA THBS4 TLE2 TMPRSS3 TNFAIP3 TRA2A TRBC1 TSPAN1 TTC3 TXNIP TYROBP VWA5A WDR45
WSB1 XIST ZIC1 ZNF91 ZSCAN18

Down-regulated or lower (120):
- ATP1B1 (ATPase Na+/K+ transporting subunit beta 1)
- KRT14 (keratin 14)
- ACTB (actin beta)
- CEBPB (CCAAT enhancer binding protein beta)
- HSPH1 (heat shock protein family H (Hsp110) member 1)
- TAB2 (TGF-beta activated kinase 1 (MAP3K7) binding protein 2)
- CDK1 (cyclin dependent kinase 1)
- AQP3 (aquaporin 3 (Gill blood group))
- DYNLRB1 (dynein light chain roadblock-type 1)
- PTBP1 (polypyrimidine tract binding protein 1)
- SDC1 (syndecan 1)
- FOXJ3 (forkhead box J3)
- SMCO4 (single-pass membrane protein with coiled-coil domains 4)
- SLPI (secretory leukocyte peptidase inhibitor)
- MKNK2 (MAPK interacting serine/threonine kinase 2)
- CALM1 (calmodulin 1)
- MED24 (mediator complex subunit 24)
- TNPO1 (transportin 1)
- NET1 (neuroepithelial cell transforming 1)
- TDO2 (tryptophan 2,3-dioxygenase)
- FBL (fibrillarin rRNA 2'-O-methyltransferase)
- ALCAM (activated leukocyte cell adhesion molecule)
- CLTA (clathrin light chain A)
- TXNRD1 (thioredoxin reductase 1)
- TM9SF3 (transmembrane 9 superfamily member 3)
- MSL1 (MSL complex subunit 1)
- SEPTIN9 (septin 9)
- NUP62 (nucleoporin 62)
- ARNT2 (aryl hydrocarbon receptor nuclear translocator 2)
- AHNAK (AHNAK nucleoprotein)
- ATP1A1 (ATPase Na+/K+ transporting subunit alpha 1)
- SLC2A1 (solute carrier family 2 member 1)
- EPB41L1 (erythrocyte membrane protein band 4.1 like 1)
- GCH1 (GTP cyclohydrolase 1)
- NCOA6 (nuclear receptor coactivator 6)
- VAPB (VAMP associated protein B and C)
- DNAJB1 (DnaJ heat shock protein family (Hsp40) member B1)
- CCT3 (chaperonin containing TCP1 subunit 3)
- TMEM97 (transmembrane protein 97)
- BAG3 (BAG cochaperone 3)
- SCN3A (sodium voltage-gated channel alpha subunit 3)
- CDC25A (cell division cycle 25A)
- CASC3 (CASC3 exon junction complex subunit)
- CSTF1 (cleavage stimulation factor subunit 1)
- CDC20 (cell division cycle 20)
- RAE1 (ribonucleic acid export 1)
- KLF4 (KLF transcription factor 4)
- BCL6 (BCL6 transcription repressor)
- ST7 (suppression of tumorigenicity 7)
- CD24 (CD24 molecule)
- LBR (lamin B receptor)
- MARCKS (myristoylated alanine rich protein kinase C substrate)
- KRT23 (keratin 23)
- WIPF2 (WAS/WASL interacting protein family member 2)
- PTMA (prothymosin alpha)
- NPY (neuropeptide Y)
- TXLNA (taxilin alpha)
- TIMM9 (translocase of inner mitochondrial membrane 9)
- HSPA8 (heat shock protein family A (Hsp70) member 8)
- NUCKS1 (nuclear casein kinase and cyclin dependent kinase substrate 1)
- KRT7 (keratin 7)
- XBP1 (X-box binding protein 1)
- PCNA (proliferating cell nuclear antigen)
- C2CD5 (C2 calcium dependent domain containing 5)
- ZWINT (ZW10 interacting kinetochore protein)
- HSD17B2 (hydroxysteroid 17-beta dehydrogenase 2)
- ZMIZ1 (zinc finger MIZ-type containing 1)
- GNAS (GNAS complex locus)
- TFAP2C (transcription factor AP-2 gamma)
- BLCAP (BLCAP apoptosis inducing factor)
- MELK (maternal embryonic leucine zipper kinase)
- ADO (2-aminoethanethiol dioxygenase)
- BMP7 (bone morphogenetic protein 7)
- UBE2S (ubiquitin conjugating enzyme E2 S)
- SMC4 (structural maintenance of chromosomes 4)
- PNP (purine nucleoside phosphorylase)
- BAZ1B (bromodomain adjacent to zinc finger domain 1B)
- OPN3 (opsin 3)
- INHBB (inhibin subunit beta B)
- B4GALT5 (beta-1,4-galactosyltransferase 5)
- RAB22A (RAB22A, member RAS oncogene family)
- RRM2 (ribonucleotide reductase regulatory subunit M2)
- DCK (deoxycytidine kinase)
- EEF1D (eukaryotic translation elongation factor 1 delta)
- TYMS (thymidylate synthetase)
- USP22 (ubiquitin specific peptidase 22)
- SEC23B (SEC23 homolog B, COPII component)
- PSMA7 (proteasome 20S subunit alpha 7)
- AURKA (aurora kinase A)
- RRBP1 (ribosome binding protein 1)
- EIF2S2 (eukaryotic translation initiation factor 2 subunit beta)
- ZNF217 (zinc finger protein 217)
- CCNA2 (cyclin A2)
- HSPA1A (heat shock protein family A (Hsp70) member 1A)
- PHF20 (PHD finger protein 20)
- WEE1 (WEE1 G2 checkpoint kinase)
- AKR1B10 (aldo-keto reductase family 1 member B10)
- CSE1L (chromosome segregation 1 like)
- KRT15 (keratin 15)
- PLK2 (polo like kinase 2)
- JCHAIN (joining chain of multimeric IgA and IgM)
- UBE3C (ubiquitin protein ligase E3C)
- SCAND1 (SCAN domain containing 1)
- GID8 (GID complex subunit 8 homolog)
- RIN2 (Ras and Rab interactor 2)
- PLK1 (polo like kinase 1)
- NKX3-1 (NK3 homeobox 1)
- CALML3 (calmodulin like 3)
- PSMD3 (proteasome 26S subunit, non-ATPase 3)
- NOP56 (NOP56 ribonucleoprotein)
- CDC25B (cell division cycle 25B)
- CANT1 (calcium activated nucleotidase 1)
- SNRPB2 (small nuclear ribonucleoprotein polypeptide B2)
- UBE2C (ubiquitin conjugating enzyme E2 C)
- YWHAB (tyrosine 3-monooxygenase/tryptophan 5-monooxygenase activation protein beta)
- MTA1 (metastasis associated 1)
- HSP90AA1 (heat shock protein 90 alpha family class A member 1)
- SLC7A1 (solute carrier family 7 member 1)
- STAU1 (staufen double-stranded RNA binding protein 1)
- TOP2A (DNA topoisomerase II alpha)
